Set: LJP005 MDAMB231 3H-nilotinib-10
Species: Homo sapiens
Database: Enrichr library LINCS L1000 Chem Pert
Set type: genes differentially expressed after treatment with a drug or compound
Resource: https://clue.io/

Up-regulated or higher (18):
- ALDH1A1 (aldehyde dehydrogenase 1 family member A1)
- BEX3 (brain expressed X-linked 3)
- CEBPD (CCAAT enhancer binding protein delta)
- DDIT4 (DNA damage inducible transcript 4)
- H1-0 (H1.0 linker histone)
- KRT19 (keratin 19)
- NFIL3 (nuclear factor, interleukin 3 regulated)
- NFKBIA (NFKB inhibitor alpha)
- NR4A2 (nuclear receptor subfamily 4 group A member 2)
- PDIA4 (protein disulfide isomerase family A member 4)
- PER1 (period circadian regulator 1)
- PRDX2 (peroxiredoxin 2)
- PSPH (phosphoserine phosphatase)
- RGS5 (regulator of G protein signaling 5)
- SEMA3B (semaphorin 3B)
- TST (thiosulfate sulfurtransferase)
- WARS1 (tryptophanyl-tRNA synthetase 1)
- WT1 (WT1 transcription factor)

Down-regulated or lower (61):
ADM ADRB2 AGTR1 ALOX5AP AMIGO2 ARG1 C4BPA CCL19 CDCA4 CEACAM6 CLEC2B CMAHP COL1A1 COL1A2 COL6A1 COL6A2 COL6A3 CP CRK CYP1B1 DDX3Y DUSP6 E2F2 EIF1AY EPHA3
ERAP2 FOSL1 FRZB FST FZD7 GLIPR1 GUSBP3 H2BC8 HES1 HMGCS1 HOPX INSIG1 KANK1 KDM5D LMO3 LTF MMP7 MMP9 NFIB NINJ2 NRN1 NTRK2 PAWR PIP PLA2G2A
PTPRO SCGB1D2 SCGB2A2 SLA SLC1A3 SOX9 SQLE TF TMSB15A TNC ZIC1
